Organism: Homo sapiens
Source: Enrichr library LINCS L1000 Chem Pert Consensus Sigs
Set type: genes differentially expressed after treatment with a drug or compound
Resource: https://maayanlab.cloud/sigcom-lincs/#/Download

Up-regulated or higher (244):
ADA, LMCD1, UTP3, CLDN10, F5, SCD5, SELENOP, ME2, TCIM, TRIM29, SERPINH1, TOB1, PIGN, PAEP, SCGB1D2, NCALD, TIMM22, ATP5F1A, SOX4, HAL, TRIB3, SCNN1A, TM4SF4, CLEC11A, STC1,
OSR2, MFGE8, DOK5, CTSV, FRAT2, UVRAG, CPT1A, MAP1A, EMX2, IGFBP1, ESRP1, ZNF217, RFC5, PAN2, TNNT1, KLK11, CXCL5, DYRK4, DST, PIK3C2B, ACD, TRPS1, UTP14A, COL15A1, INPP5A,
COL18A1, CCT8, WDR7, SCGB2A2, RTN2, VTCN1, PTBP2, LUC7L3, SPP1, COL3A1, PBX3, GUCY1B1, CD1E, EPHB6, RUSC1, CHEK2, UPK1B, AGTR1, DLK1, ATP2B4, N4BP2L2, STAR, TMEM47, TMPRSS3, CD1A,
C2CD5, SMAD2, CXADR, HOMER1, DCLK1, CACNA2D3, TMT1A, HSPA2, ENAH, PFKP, BICD1, PDE9A, GAS1, ERMP1, CHN1, KLK10, VAMP2, RGCC, COPS7A, CCNA1, ASRGL1, CFAP20, KRT23, LIMK2, LIN28A,
WARS2, GRB7, TPI1, BAD, WT1, SH3YL1, CRIP1, EPCAM, THY1, CDK19, CDH6, CCT3, GCH1, ADAM28, CREB3L1, IMPA2, RAB11FIP2, SLC2A10, FRY, TP53BP1, COPS5, TDO2, INHBB, TKTL1, PDZRN3,
RAB20, GSTT1, TMEM14A, SULF1, TREM1, SCGB2A1, NDN, PHC1, KDM5D, FKBP4, EGLN3, PWP1, CNR1, CACNA1D, RUVBL1, VPS4B, IGFBP5, NFATC3, ST6GALNAC5, ENPEP, MPPED2, ZNF83, RBM34, TEAD4, PRP4K,
TXNL1, DUSP3, ENO2, KCNE4, IGFBP2, LAMP5, ZBTB18, MAP4K4, CHST1, GBP2, SERPINA1, RPL39L, CALB1, TMSB15A, RNASET2, COL1A2, SOX17, AHNAK2, VAMP1, NRXN2, PROM1, HOXB2, SERPINA5, KCNS3, BAMBI,
OXA1L, GMDS, ANKRD10, SPON2, SSBP2, NUDT9, PTTG1IP, WDTC1, COLEC12, RRAGA, RAI2, ITGA5, CYP4B1, MUC16, RAD51AP1, ZNF586, RPS4Y1, COXFA4L2, LIG1, ACTR1B, MYRF, EIF3H, ZHX2, HOXC6, MPHOSPH9,
POU5F1B, BGN, NDP, HSPA6, RRS1, MS4A6A, VCPKMT, PLK1, PIMREG, TBCB, PLLP, METRN, ASS1, PLPP1, HOXB6, CDC45, ACKR3, CD1B, CFDP1, SLC38A2, NPAS2, SPC25, NANOG, TAF1D, MAN1C1,
MAFB, SPON1, NTS, SAC3D1, TXNL4A, KIF20A, DAPK1, SMYD3, MEIS1, PDLIM1, CRH, PTGER2, AQP3, CD14, CP, NUDT11, NREP, SPATA2L, IL1R1

Down-regulated or lower (248):
SLC26A3, MSMO1, CCR7, TNFAIP3, ZBTB38, CHIT1, SEMA3C, ALOX15B, PLBD1, CCL5, LCN2, IFITM1, SOAT1, HBD, APOD, MEF2C, CCL19, CXCL14, STK17A, CD52, FEZ1, EIF5, ISG20, S100A8, PLAC8,
PIK3CA, ABCA8, CEMIP, BEX1, AIM2, SPINK5, ITGA2, BASP1, NQO1, ADH1B, AREG, CEACAM6, ST3GAL5, TGM2, CES1, SYBU, FAIM, NR3C1, ADIPOQ, CD53, SEC14L2, COG7, CTNND1, SCD, EREG,
FABP4, CPA3, STAT4, YIPF5, LGALS3BP, CEACAM7, MX1, HLA-DPA1, S100A11, SLC2A5, HLA-F, CXCL2, OAT, BST2, CCPG1, ACSL1, SRPX, SRGN, RBP1, LST1, CYTIP, LY96, ALDH1A3, IGFBP6, LGALS3,
LIMA1, AKAP12, GPRC5A, PI3, BCL2A1, GZMA, IFI6, MXRA7, TOP1, FZD7, IL18, APOC1, SLC35A3, UBB, TNFRSF25, TSPAN13, CCDC92, EFEMP1, TIMP3, SLC5A6, CXCL13, OAS1, NCF4, HPS5, HPGD,
CALML3, TBC1D9, SFRP1, WIPF1, JCHAIN, PIP5K1B, ID1, LAMP3, ABCC6, RAPGEF2, PLIN1, RGS1, REL, LGALS1, NRN1, MALL, IFI27, GNAS, KRT81, POLR2L, IL13RA2, SERPINE2, PPARG, GGH, TMEM255A,
IL6ST, MSMB, IFI44, GSDME, LTF, S100A9, TMOD3, GDE1, IL7R, GIMAP4, ANPEP, NEDD4, POU2AF1, IVNS1ABP, CD74, GRB10, CD320, KRT5, ALDH2, DMBT1, ABHD6, SNCA, GZMK, SDC1, HLA-DQA1,
RETREG1, CMPK1, KRT14, IFITM3, FUCA1, DKK3, SMURF2, CTSS, CD59, PRSS8, SFN, DSG2, IL27RA, PDGFC, CCR10, IFI44L, ITGBL1, DPYD, SERPINB1, MMP8, TGFBR2, FUT8, PCK1, ACP6, SC5D,
ARAP2, TCL1A, RBM3, G6PD, GNG11, KRT15, PLEK2, AXL, GIMAP6, MET, SLAMF7, MREG, CD36, PLA2G4A, PCLO, HLF, CHI3L1, CIDEC, DNAJA3, TMC5, FAM13A, ANXA3, DNAJC9, ZNF91, SOX11,
PDZD2, ID3, PLAT, THBS1, OLFM4, NMT2, POMC, CD48, CEACAM1, PCYOX1, FPGS, SSR4, S100A2, LPL, F2R, FABP7, AZGP1, HLA-DRA, SPRED2, RHOBTB3, IL2RG, SLC6A14, IGLL1, CPOX, COTL1,
AKAP8, CTSG, CYP51A1, CXCL12, TFPI2, SIRT3, COCH, NUAK1, FHL1, SLC26A2, GPD1, DUSP1, ACSL5, CDA, GLS, SLCO1B3, FABP1, STK39, ACE2, HLA-B, TNFSF4, RGS2, FSTL1

Set: NPPB
